BRD-A68061604_-666_HEPG2_6.0_h_10.0_um
Homo sapiens, Harmonizome dataset LINCS L1000 CMAP Signatures of Differentially Expressed Genes for Small Molecules

Set type: small molecule perturbation
Association: gene-small molecule associations by differential expression of gene following small molecule perturbation
Measurement: gene expression by L1000 assay

Increased expression (43):
1060P11.3, ASAH1, ASPN, CCND2, CDKN1B, CDKN1C, CLC, COBL, COL11A1, CXCR4, DDIT4, EBP, GALNT3, GAS1, GOLGA8H, GREM1, HLA-DQA1, HLA-DQB1, HMGCR, HMGCS1, KLHDC8A, MAF, MAP7, MAPT, MSMO1,
MYO1D, NID2, OGA, PDCD4, PLXNC1, PNPLA3, PRG2, PROM1, QPRT, RPL37A, SARAF, SCD, SCGB2A1, SOX2, TIMP2, USP6NL, WFDC1, WLS

Decreased expression (63):
- GNG11 (G protein subunit gamma 11)
- MT1X (metallothionein 1X)
- MAFF (MAF bZIP transcription factor F)
- RCAN1 (regulator of calcineurin 1)
- SRSF6 (serine and arginine rich splicing factor 6)
- TNFRSF12A (TNF receptor superfamily member 12A)
- EFEMP1 (EGF-like fibulin extracellular matrix protein 1)
- ADAMTS1 (ADAM metallopeptidase with thrombospondin type 1 motif 1)
- GTPBP8 (GTP binding protein 8)
- PLA2G2A (phospholipase A2 group IIA)
- MT1M (metallothionein 1M)
- PCOLCE2 (procollagen C-endopeptidase enhancer 2)
- DUSP6 (dual specificity phosphatase 6)
- GSTP1 (glutathione S-transferase pi 1)
- TFPI (tissue factor pathway inhibitor)
- MAT2A (methionine adenosyltransferase 2A)
- CNN3 (calponin 3)
- SOD2 (superoxide dismutase 2)
- ISG20 (interferon stimulated exonuclease gene 20)
- MT1E (metallothionein 1E)
- POLD4 (DNA polymerase delta 4, accessory subunit)
- IKZF1 (IKAROS family zinc finger 1)
- FOSL1 (FOS like 1, AP-1 transcription factor subunit)
- GEM (GTP binding protein overexpressed in skeletal muscle)
- TM4SF1 (transmembrane 4 L six family member 1)
- NNMT (nicotinamide N-methyltransferase)
- IL7R (interleukin 7 receptor)
- MGP (matrix Gla protein)
- FHL1 (four and a half LIM domains 1)
- ALDH1A3 (aldehyde dehydrogenase 1 family member A3)
- MMP7 (matrix metallopeptidase 7)
- RGS13 (regulator of G protein signaling 13)
- ZNF586 (zinc finger protein 586)
- ZNF91 (zinc finger protein 91)
- FBLN1 (fibulin 1)
- KANK1 (KN motif and ankyrin repeat domains 1)
- TLR4 (toll like receptor 4)
- TCL1A (TCL1 family AKT coactivator A)
- CD59 (CD59 molecule (CD59 blood group))
- FBXO21 (F-box protein 21)
- MALL (mal, T cell differentiation protein like)
- PTGDS (prostaglandin D2 synthase)
- CXCL13 (C-X-C motif chemokine ligand 13)
- IER3 (immediate early response 3)
- S100A2 (S100 calcium binding protein A2)
- LIF (LIF interleukin 6 family cytokine)
- MAP2K3 (mitogen-activated protein kinase kinase 3)
- ETV5 (ETS variant transcription factor 5)
- GPRC5A (G protein-coupled receptor class C group 5 member A)
- SERPINE1 (serpin family E member 1)
- MT1F (metallothionein 1F)
- TBC1D8 (TBC1 domain family member 8)
- ISOC1 (isochorismatase domain containing 1)
- CCL19 (C-C motif chemokine ligand 19)
- FABP4 (fatty acid binding protein 4)
- CCN1 (cellular communication network factor 1)
- PAX5 (paired box 5)
- MT1G (metallothionein 1G)
- MS4A1 (membrane spanning 4-domains A1)
- ADH1B (alcohol dehydrogenase 1B (class I), beta polypeptide)
- AKAP12 (A-kinase anchoring protein 12)
- RARRES1 (retinoic acid receptor responder 1)
- DKK1 (dickkopf Wnt signaling pathway inhibitor 1)
